# CRCGN016_MCF10A.WT.HP_24H:C23

Organism: Homo sapiens
Source: Harmonizome dataset Carcinogenome Chemical Perturbation Carcinogenicity Signatures
Set type: small molecule perturbation
Association: gene-small molecule perturbation associations by differential expression of gene following small molecule perturbation
Measurement: gene expression by L1000 assay

vorinostat 3.33 um perturbation at 24 h in MCF10A.WT.HP (Carcinogenome)

Increased expression (1000):
S100A4, TMEM50A, POLD4, PRAF2, FGFR4, WFS1, PTPN1, PLA2G15, ST3GAL5, PRSS23, UBE2L6, CEMIP2, VAT1, STXBP1, GNAI2, DNAJB2, DENND2D, GAA, ABHD6, ATP1B1, PSME1, NUCB2, DYNLT3, DYRK3, P4HA2,
CDKN1C, FYN, SGCE, FOXO4, SERPINE1, NIT1, SERTAD3, NME7, OXSR1, DNAJB1, HIF1A, SEMA3B, BNIP3L, GLRX, WASHC5, PEG10, CADM1, RBKS, TM7SF2, SH3BP5, HCFC1R1, ANO10, IGF2R, RAP1GAP, SMPDL3A,
HDAC5, MOSPD3, MBNL2, GNAI1, TMEM59, TUBB2B, GRN, TRAK2, DUSP14, RABAC1, DOCK1, CALCOCO1, CDPF1, SCPEP1, CARMIL1, GSTA3, TGFBR2, TMEM184B, EHD2, PPP2R5B, MPC2, TUBB4A, WDR44, ADRB2, MINPP1,
ALDOC, TXNRD1, MAN2B1, SSBP2, EXTL2, ENAH, GABARAPL2, FHL2, NIPSNAP1, NRCAM, COL21A1, CAMK2N1, MYH9, CLDND1, SYNGR3, HMOX1, RTL8C, MYLK, PRKCD, RAP2A, STAT1, SPSB1, CCDC186, DOK7, GDPD5,
ASAP3, GRM3, SEMA3G, ARID5B, AAMDC, SMIM29, OCEL1, PLCB3, RAB8B, STX1A, PRRG1, TM4SF20, SFXN3, NPC1, DNAJC4, LTA4H, MARK4, DHRS1, DECR1, GFOD1, OTUB2, FAM117A, LSR, FIG4, ABCG1,
MFGE8, CREG1, MGST3, SPG11, GDI1, TIMP2, WHRN, NEDD9, PRCP, GSTA1, ATP6AP2, ARHGEF3, BMPR2, APBB1, PCYOX1L, GCC2, RNF11, KIF5C, GMCL1, GM2A, RASAL1, EHD1, BBS1, WWC3, CHIC2,
PAIP2B, SLC9A1, AGER, PALM2AKAP2, RAB4B, ABHD4, JARID2, RASL11B, GPC1, EEIG1, RTN3, SLC35A1, MAPK3, INSIG2, SORT1, KIFAP3, FAT1, TCEA2, CTSA, WDTC1, ST6GALNAC2, INPP4B, TJP1, DHRS7, CDK19,
MMAB, FMNL3, MBD5, IGF1R, NFIL3, MMP24OS, TCTN1, DSTN, NECTIN3, PBXIP1, DAAM1, BAMBI, HOMER2, PALLD, GNS, TUBG2, CRYZ, PIK3C2B, MAP1LC3C, NDRG1, NECTIN2, MEGF8, MUC13, VPS8, PLD3,
TES, UBE2H, ARHGAP29, ITGAV, TCIM, ATG2A, HS2ST1, FAM114A1, ABLIM3, STX7, BPHL, TMCC2, SYNDIG1, PIEZO2, CCDC6, RRAS, PFKFB3, ABHD17B, KDM6B, SRP14, SLC25A44, ARL3, PTTG1IP, ATP7A, RNF103,
PORCN, TCFL5, ID2, TANC2, CYB5R3, MMD, BCORL1, ATP2C1, UBTD1, EPB41L2, DNM3, ATP1B3, TBX3, SLC2A6, RRAGA, FUT8, CNPY4, KIAA0930, ELOB, SNAI2, CYB5R1, CDR2L, SPAG4, ELL3, NR0B2,
ITPKC, CNN3, KIAA0040, PRKAA2, TUFT1, SATB1, EDIL3, CDK5, HECTD3, IFI6, KIF3C, TTLL1, NEDD4L, NECAB3, ROGDI, TOX3, WIPI1, AMOTL2, GHR, TRIM23, SLC19A3, HUNK, OPTN, PHF21A, SEMA4F,
SVEP1, NISCH, OLFML2A, FXYD7, THBD, DZANK1, WBP1L, CYB5A, CSRNP2, IQSEC2, PLXNB3, MAF, TNFRSF1A, TBC1D19, GPR137B, SERPINB7, CHRNA9, LGMN, FFAR1, STUB1, GNA12, STUM, DFFA, MLLT11, PIK3R3,
NXPH4, TESK2, GRK5, AFF3, SPINK4, IL1R1, SNAP23, APBB2, F2RL1, SARAF, PRKCZ, SH2D1A, ABCA7, CD55, IRS1, RAB26, TIPARP, FAXDC2, APOA4, SERPINA5, RAB17, GPC3, YPEL5, BEST1, SEC14L5,
ALDH3A2, ATOSB, CAV2, TMEM45A, IFNGR1, LIG4, TMPRSS15, ATP6V1A, ENO2, PDCD4, TRHDE, SYTL2, NACAD, NR4A3, SERINC3, FOSL2, OSBPL9, APOB, CD22, REG1A, KLK1, MAG, PMM1, DKK3, MAST3,
SYN3, STX5, STX12, CEPT1, SH3BGRL3, GULP1, CCNG2, MVP, CD101, FKBP1B, PRKCQ, SH3GL3, CD47, RTN2, HEBP1, REPS2, MARCHF2, SETBP1, YIPF1, GALNT6, SLC10A2, G6PC2, PAMR1, PHC1, CSRP1,
BRINP1, WDR26, BBS9, INTS3, KLHL9, CDIPT, TRIM62, CHSY1, SLC1A1, FNDC4, CXCR6, CLDN18, ADAMTS8, PIGT, ST8SIA4, SCGB1A1, SYP, GRINA, N4BP3, CAV1, MYH10, TNFRSF21, GCNT1, GPSM3, HSD3B2,
TSHZ2, ELOVL5, PHKB, EIF3L, MAP1LC3B, COX7A2L, NDRG3, KRT2, IFT70A, MKNK1, HSFX2, DHX40, FAM131B, KCNK3, TBC1D16, KIDINS220, CRX, PIGK, PPP1R16B, CLEC16A, METRN, PKNOX2, SLC5A1, OSBPL1A, NHERF1,
IFT140, CLBA1, FLRT1, SNX15, MACO1, JUN, LCK, CDK18, CD3D, POLG2, KIAA0513, SMPD3, SBF1, SNN, DYNC2I1, RAI2, AHNAK2, SHARPIN, APLP1, DEFA5, CLIC4, ABCD3, CSF3, CTNNBIP1, ALPG,
INHA, CASP7, FGF9, ZFP36, SDC3, ELL2, BTG1, GPATCH2L, RBBP9, DCTN1, NDNF, CCDC71, ADRA2A, ZC4H2, LMTK1, BBS10, SYT17, PGPEP1, TSPAN15, MAPKAPK2, SYT13, ACP3, EMP2, EZR, PRDM12,
CD3E, SIRT2, LRP10, CASP9, JAM3, MARCHF3, BABAM2, TBPL1, MACF1, SCYL2, SNX24, GSTM2, WLS, MRPL33, THTPA, GNA13, TMEM135, HMBOX1, TLN2, RIMS3, NAV2, CDK5R2, ZNF536, GBX1, NDRG4,
MANBA, DDR1, CLDN5, EFCAB14, CDA, NKAIN1, TPPP3, ZER1, LAMP2, GET1, CLCN3, PAPSS1, SDK2, SEMA3C, GALNS, UBE2W, AGBL5, TMEM14A, SH3BP4, HEG1, RPRM, L1CAM, SLC67A1, SLC7A9, SLC35E2B,
GSTM4, ARL17B, IL1RAPL1, KLHL4, ORMDL2, SPAG16, VPS13B, CLTC, ANXA9, CUTA, NR5A2, ZNF516, LDHC, EXT2, CREB5, CLSTN2, SFTPA2, NBEAL2, HSPB8, TMSB15B, CREBL2, IDS, IL11, P3H1, ATP2B4,
KRT1, KCNIP2, DNAJC12, IGFBP3, GOLGB1, CYP4F12, CYP11A1, NRIP1, SCRN3, MYO5A, BCL9, ITGA1, EFNB2, AGR2, CACNA2D2, KCNMB4, DUSP4, SLC7A7, OSBPL10, CHMP1B, STAU2, GAL3ST1, APOA1, CCNJL, FBXO42,
SLC8A2, FNBP1L, BACE2, JOSD1, ARHGAP28, SCGN, RCOR1, DHCR24, ARMCX4, ANKS1A, CELSR2, SNCG, ARMCX5-GPRASP2, BCAS4, NKX6-1, ESYT1, KDR, ROBO1, SGMS1, DEFA6, GPR153, TOP6BL, DNAL4, FAM107A, TRIM36,
DGKA, KCND1, CCNA1, VAMP3, DSG2, ZKSCAN3, OLR1, STMN2, WDR47, LOC102723713, DUSP10, DOK4, IRF1, AGPAT4, REG1B, BTNL8, ACTN4, ETNK2, PIGN, SKIC2, DMPK, PRSS2, RB1CC1, LCMT1, RAP1A,
CHST15, TRIM37, USP20, KDM5B, RMC1, PTK2B, FOS, RAPGEF6, RNF128, RAB5B, GBP2, PI4K2A, SULT1C4, PELO, TTBK2, EYA1, MUL1, MAGED2, IFT54, UNC5B, PITPNM1, CHMP5, PID1, LANCL1, PSG2,
PLA2G2A, NME3, AP3S1, DNAJC3, PRKAR2B, ADRA2B, SPANXB1, ABCA3, PLCB1, MAN1A2, MINDY1, RAB6B, SLC22A17, PDZD7, COL7A1, GASK1B, TMEM132A, GIPC2, MRNIP, FAM131A, RASSF2, PNRC1, EPAS1, TRIM16, TSNAXIP1,
RIOK3, PDE6D, FBXL7, ITFG1, TPGS2, PTAFR, SOX12, DENND5B, FPGT, AVPI1, TECPR2, TOX4, HSF2BP, PPP4C, MAN1A1, RAB3A, SLC17A7, SERPINI1, POFUT2, CNRIP1, SLC19A2, TRIM2, ATP6V0A4, ARFIP2, HIVEP3,
SIK2, ZNF277, UBE4B, PPP4R4, RNLS, TRPC1, GLT8D2, JAG1, GDAP2, SCNN1A, NBPF19, CDKN2B, PCDHA9, MRTFA, MAPRE2, PDGFD, SH3PXD2A, H2AC6, CTSF, KHDC4, IQSEC3, TCF21, CCSER2, OLFM4, RECK,
RALB, ITM2B, ZNG1A, FABP3, ITGB7, OSBPL2, TRIB1, GATA6, ARHGAP17, KLRC1, SRGAP2, SH3GLB2, PSG9, MTMR11, MYO16, LSP1, GPRIN2, TNRC6B, AOC3, LPCAT3, GBA3, KIF3B, H1-0, OR1A1, ADGRG6,
CYP19A1, TPMT, PLAAT4, SYNPO, FLRT3, RASSF4, ARL2, ACKR3, SSBP3, KLRD1, EIF2D, DNAJC6, MFAP1, ROM1, DLGAP4, IFT57, ADAM10, ADGRE5, SLC4A8, CAMLG, CCR6, ECE1, IGF2BP2, SPINK2, STIM1,
FOXO3, GLO1, LMAN1, PINK1, EGLN3, STC1, HAL, LPCAT1, APPL2, EIF4EBP2, ATP7B, EPN2, SPSB3, MXD4, BCAR3, CLMN, CORO1C, GSTA4, LOC102724428, COPG1, LGALS3BP, HECTD4, NPY1R, SNAP29, MFSD1,
MITF, CHGA, LORICRIN, ATP6V1G2, ULK1, ATG2B, MAPK7, SPATA7, SOX3, RND1, SLC9A5, DAB2, HSPA12A, DBT, LITAF, CPTP, APH1B, RNFT1, ADAM28, PTPRD, HCN2, CITED2, GSDMB, STN1, SPOCK3,
DMWD, TTLL7, MYCBP2, AGPAT1, LMAN2L, SLCO3A1, WDR5B, NR5A1, POC1B-GALNT4, FLVCR2, STAB2, P4HA1, LRIG2, MSI1, GTF3C1, CALCOCO2, HS1BP3, DZIP3, PIK3C3, ATF3, EPB41L1, HABP4, TSPAN31, HBP1, CNNM2,
BLVRA, RALA, RGL2, PZP, TMPRSS5, CAP1, TKTL1, IFT52, ACTR3, TNFRSF10D, SMARCA1, UBXN1, HMG20B, OTOR, KANK3, ZXDB, ZNF365, DMBT1, LCT, DHRS2, HSPA1B, VIPAS39, ADAMTS9, UST, RAB31,
SEPTIN4, RPS6KC1, PMEL, RAB21, USP9X, ELOVL4, CTBS, SYT12, MAOB, WNT11, SLC22A4, SLC35A3, NOCT, FOLH1, GPR32, ZNF862, SMPD1, MACIR, CLSTN1, KRT3, CLCN4, CASK, ERCC1, PTPN4, ABLIM1,
DENND4A, MAPRE3, NR3C1, LZTR1, PACS1, HIF3A, KLF12, CRNKL1, NECAB2, TNFSF9, NAIP, ZNF385D, SKAP2, CYP11B1, CD8B, ABHD8, MIDEAS, DLX4, HERC1, LMCD1, FBXO38, CLDN16, MAPK8IP2, MOBP, ZC3H12A,
CSF1R, ALDH2, LEPROTL1, TSC2, TFF2, ARSA, TNFSF10, VASH1, ITPR1, IAPP, PRKCI, KHDRBS2, ARMC9, CYB5R5, CRHBP, NPAS1, LTBP4, ZNF155, BNIP3, NOPCHAP1, CD2AP, SLC16A2, ASAH1, AKAP13, SLC31A2,
CHORDC1, NCSTN, VWA5A, PVRIG, PCDHA2, FBXO2, OSR2, ROCK1, CNKSR3, TSPAN13, ISG15, TEX14, DGKD, DALRD3, SNX27, ABCA1, SPANXA1, SULT4A1, CLDN9, CYP11B2, SERPINB6, CSDC2, CDK2AP2, ARHGAP5, STBD1,
PTPRF, CHST12, C5AR2, PKDREJ, IGBP1, ACADSB, EPPK1, GRM6, OR12D3, ZKSCAN1, TMEM164, VPS39, R3HCC1L, MMP19, GZMM, FILIP1L, RNF24, CALU, TMEM165, CKB, SALL2, PREPL, FAM114A2, PLAAT3, SPTBN5

Decreased expression (1000):
PCNA, CDC20, KIF14, PLK1, UBE2C, CDC45, CCNB2, ADI1, NUP85, CCNA2, POLE2, KEAP1, SPAG7, PCBD1, C1QBP, SUV39H1, KIF20A, BIRC5, NCAPH, KIF4A, MCM3, TTK, DCK, MSRA, ATF5,
MAD2L1, TUBB6, MRPS2, CDK1, HJURP, FOXM1, LMNB1, RPIA, FANCI, CD320, PSMB8, CENPA, CDCA8, TRIP13, MCM5, TOP2A, AURKB, STMN1, RFC2, PARP2, CBR3, PUF60, ASPM, SPC25, DERA,
EXO1, DLGAP5, SLC5A6, MYBL2, MCM7, NCAPG2, KIF11, AURKA, SHCBP1, KIF23, ZWINT, FABP5, YKT6, PBK, EXOSC8, RACGAP1, CDC6, CHAF1B, GDF15, PSMG1, DBF4, ERCC6L, TACC3, TIPIN, FBXO5,
HMMR, GINS2, KIF15, DEPDC1, TROAP, BCL7B, MCRS1, EZH2, PSRC1, FEN1, DNAJC9, CHEK1, POLA2, HMGB2, STAP2, CENPN, CDT1, CDCA3, CKS1B, PUS1, SPAG5, HSPA8, VRK1, PLP2, C2CD5,
KIF18A, BID, FXN, ECT2, BRCA1, RPN1, MCM10, ASCC3, NDC80, FIRRM, ACOD1, CEP55, RAD51AP1, SLC35F2, CCNB1, NEIL3, SKA1, BRIX1, ASF1B, NEK2, ACOT2, CRTAP, GAR1, PCCB, TCERG1,
DNAJC2, NAT10, LBR, CLN6, OIP5, ORC6, NUDT15, DDX54, PIMREG, MRTO4, KIFC1, DNMT1, DONSON, TIMP1, YEATS4, MRPL58, PRC1, NUP54, GINS3, RCC1, BORA, MKI67, CDK4, PPIE, DTYMK,
GINS1, GTSE1, HERC6, RCC1L, DSN1, POLD1, EIF5, CCDC59, DNM1L, THUMPD2, TMPO, TK1, MCM9, TPX2, HMGCS1, NCAPD2, MRPL12, NUDT1, NFKBIB, PMF1-BGLAP, GTPBP6, PSMB10, LANCL2, AUNIP, TCOF1,
MELK, KAT5, NOP16, TMEM11, TRMT5, CENPU, EIF4EBP1, PAXIP1, PARPBP, PLK4, MRPS7, TLCD3A, POMK, AHSA1, USP1, AKAP8, AIMP2, DDB2, YJU2, NDUFS3, IMP4, NUSAP1, NMI, PPP1R8, NSMAF,
HMGB1, TMED1, GLOD4, SPOUT1, LOC102724594, DDX11, EBNA1BP2, RFC3, MRPS16, HAT1, LSM6, TP53, MCM6, NDUFB2, DTL, SNRPA1, PDSS1, RFC5, MAK16, KANSL2, WDR43, PAF1, SNUPN, GALE, CHAF1A,
ELAC2, RRM2, HMGN2, VBP1, SF3A3, KIF18B, NOL8, ABT1, NUP155, DKC1, HSPD1, SMC4, QTRT1, SMYD5, NELFB, HNRNPM, EMC6, SPDL1, TSEN2, CCT7, PFAS, DHX30, POLK, RXYLT1, PTS,
TMEM267, TMEM109, STIL, PSMB6, SNRPA, MYO19, LSM5, CTCF, PRPF19, LRIG1, MRM3, HAUS7, DEK, CENPE, RABEPK, EXOSC9, DNA2, HOXA5, PAK1IP1, FPGS, MIS18A, DCPS, NSD2, PRPF4, SNRPF,
ANP32B, TIMELESS, HNRNPAB, RYR1, DDX39A, DPH2, DNAJC5, YRDC, ISOC2, DCTD, ISOC1, TEAD4, TIMCC, SOAT2, MCM4, PRMT1, DHFR, CDKN3, GALP, CBLL1, GEMIN4, HSPE1, GMPPB, TFB2M, SYNE2,
TARBP2, WDR18, NAE1, THG1L, NCAPG, TRIM28, WDR12, SREK1, MRPL9, MAPK13, TRAIP, RFC4, BDH1, PHF2, RBM28, CYREN, NIP7, SMPD4, POLE, SNRPE, TDP1, RFWD3, ICAM3, WDHD1, CASP3,
PMS1, ARFGAP2, ASPSCR1, SPRY2, NOL11, DAZAP1, STAG2, H2AX, SORBS3, DDX28, CDC25C, SMARCB1, CUTC, TIMM44, MCUR1, TAF5, RPL39L, ADGRA3, CIRBP, NOP14, PTBP1, PHF11, GGCT, CHEK2, NUP62,
PGM1, HOXA10, LSM3, SEC13, CEBPD, DUS1L, CDC25A, ITGAE, MRPL15, TRAF4, TMEM39B, MTHFD1, REXO4, POLR1G, ERAL1, FOSL1, HNRNPA2B1, UBE2S, ANP32E, SNRPG, SDF2L1, POLE3, CD58, MRPL46, AIMP1,
ALG5, PLOD3, ABCE1, NOC4L, CENPM, TRMO, RAN, RIOK2, GCFC2, TFDP1, BUD23, NDC1, BLM, RRM1, ZWILCH, IFRD2, MRPL3, METTL1, CLUH, MRPL4, CENPI, DNTTIP2, FKBP11, UBR7, RAD51,
SLC39A1, CTDNEP1, TIMM13, CCT8, FAIM, CEBPG, LAGE3, SLC25A2, ZFPM1, NLE1, WDR82, IRAK1, CDK5RAP2, MRGBP, CYCS, ZNF551, PPIH, ANAPC10, RNASE7, MTCH2, ARMC6, SRMS, RBL1, TP53RK, CDCA4,
PAIP1, DPP3, MAGOHB, CASC3, DEAF1, TEX30, TTC31, GTPBP8, H2AZ1, ENDOG, DROSHA, POLR3K, FAM174C, RPAP3, RPP25, MPDU1, FUS, RIOX1, CDC25B, SAE1, F8A2, USP13, ERAP2, TUBGCP3, SLC35B1,
DNAJC7, MTIF2, FANCC, BLCAP, MEPCE, ZC3H4, NUP37, SMAGP, ATAD2, KIF22, CUL1, CTPS1, DUT, NDUFAF4, EIF4H, MMADHC, BNIP1, GPX7, PCLAF, NUP42, PSMD8, CNTRL, DDX10, BAZ1A, PTER,
LARP7, COQ3, NME4, PMPCA, SMN2, GADD45GIP1, FASN, COIL, SMC5, S100A8, CENPX, UCHL5, AVEN, PROSER1, UFC1, RPA3, RAB33B, MTPAP, RIOX2, XPO1, TTC27, NIPSNAP2, HOXA7, PSMA3, DDRGK1,
WDR74, CENPF, ATRIP, INTS15, THOP1, AEN, TRMT2A, ANAPC1, TUBGCP4, RBM6, RAD23B, CCT5, TMED9, GEMIN2, USP39, POLR2D, WDR46, SUMF2, YARS2, TPK1, LAMP5, ENOSF1, TSSC4, MOK, SLC1A3,
PSMC3, HEATR3, TRIP6, SMARCD2, MORC3, TAF1A, MRPS15, ARHGAP11A, TOE1, FASTKD3, U2SURP, MSMO1, TYMS, DSCC1, BUB1, NFKBIA, NUBP2, EXOSC4, HRAS, MED28, SRSF4, MRPL23, LSM7, TATDN2, ZBED1,
SNX5, TIMM23, SYNCRIP, POP7, OPA3, SRPRB, CLASRP, MIS12, NCLN, COPS3, RRP1B, RABGGTA, NPM3, PSMC6, MAPK1IP1L, PSMD14, APOBEC3A_B, NCAPD3, UMPS, PRMT5, URGCP, INTS14, MPHOSPH9, NOLC1, PSMC1,
SETMAR, SET, GARRE1, HOXB7, MRPS35, PRPF8, PAX6, CCDC91, INTS7, PSMC3IP, MTX2, NUP93, MED27, NUP205, ENOX2, PTMA, TOMM40, SSBP1, NUP43, PAICS, TYK2, PSMC4, SETD1B, NAA35, PA2G4,
RRP9, CTSL, TNIP2, NELFA, PRMT3, QTRT2, COQ2, MAPKAP1, SESN1, PPRC1, CNDP2, E2F1, SF3B3, CENPQ, PUS7, NUP160, E2F8, ST20-MTHFS, TTF1, PDCL3, ARAF, SPRR3, TRA2B, NUP88, TM9SF3,
ING3, ELP5, FANCG, TOR3A, HEATR1, PARP1, BMS1, KBTBD2, TACO1, MRPS34, TUBA1B, UPF3B, RAD54L, TIMM9, ZBTB35, MRPS18B, ADRM1, PTPN3, ATIC, ENG, LTF, EIF3B, EMC8, HELLS, UXT,
IARS1, RBM14-RBM4, CRTC3, TRAPPC3, CKAP2, VCPKMT, POMZP3, CNOT9, FAM32A, PSMD7, MRPL17, CLPP, KRI1, NIT2, DPM2, BOLA1, RBM39, MRPL35, RPP30, ENTR1, GART, MACROD1, SNRPB, CENPC, UQCRC1,
SMYD2, BYSL, SSNA1, SF3A2, BOP1, TXLNA, JADE2, GMNN, BCLAF1, NOP56, KNTC1, IPO4, POLR3E, ENTPD6, ARHGAP19, AIFM1, CDC7, ZNF282, UBXN8, DDX56, NFKB1, SIGMAR1, CYB561D2, RBM23, CSE1L,
HIRIP3, AP5S1, NOL12, ITGB3BP, NIF3L1, FLOT2, ARMCX5, TXNDC9, RPP38, ARIH2, SRSF2, LSM4, CKS2, NUP107, NANS, ZNF593, ECHDC1, XPO4, GTF2H4, SRSF3, CBX3, LUC7L2, TRAP1, TBC1D2, TWF1,
ACTL6A, DLST, PDCD5, CDC23, SRRD, PSMD5, SETD6, PUM3, PEBP1, REPIN1, PDF, HAUS4, MRPL19, PSMC5, VDAC3, SRSF7, ZCCHC8, CDK2AP1, TRAF1, EIF6, MTHFD2, CARM1, OAS1, CSTF2, LRIG3,
PES1, CLPB, KLHL36, GOLT1B, LSM8, NDUFAB1, HACD3, CDK10, PARVB, AGMAT, ZNF12, TFAM, NOC3L, SMNDC1, CISD1, SERPINH1, MYBBP1A, BCAS2, HMGN1, SHMT2, CETN3, UBAC1, LYRM1, ZFP64, MAPKAPK5,
TEX10, COX10, HNRNPD, WRAP53, NXT1, HIRA, CCT4, ZNF562, KRT14, MRPS17, KARS1, DDX18, VRK2, PSMD11, CHTOP, SELENOT, RBM3, PTPN20, LSM2, POLR1B, CTSK, LRP8, SARS2, LYPLA1, RCN1,
UTP25, ARPC5L, SDHB, RNPS1, CPAP, PHC2, EMG1, GPN1, COMMD4, RPL36AL, PNN, NSMCE4A, HSPA5, TRMT11, CCNO, EIPR1, SACM1L, AK8, RAD54B, ACOT9, S100A2, CCDC15, PTGES3, GRPEL1, ANXA1,
LIPT1, PAGR1, UNG, MRM2, TSR1, CCL18, PMCH, PREB, FAM111A, SNRPC, RPS6KA1, FNBP4, NAA16, SNRPB2, CLOCK, FANCA, GYG1, LPAR2, ANXA7, SLBP, SNRNP40, SENP6, CAPN15, EFHD2, BAG2,
ZNF266, NUP133, ZDHHC18, HAUS6, ERH, RSRC2, RECQL, TBC1D10C, UCK2, AK6, PTCD3, KDM3A, TSPAN4, PSMD3, AEBP1, PDGFRL, OXSM, AFG3L2, FAM216A, TIMM8B, RBM22, NME6, PPP3CC, ZFP30, FAM20B,
TIMM10, RNF146, PYCR3, GEMIN6, FIS1, HSP90AA1, NUCKS1, NDUFS6, PSMA4, POLA1, ZNF107, FASTKD4, NLRP2B, GNE, DNPH1, MPHOSPH10, PRRG4, GALNT12, GNL3, SLC19A1, RTRAF, SLIRP, VCP, PPAN-P2RY11, MYDGF,
ITGB1BP2, DPAGT1, GALNT11, AARSD1, ZCCHC10, CYP20A1, RMI1, TAF15, CKAP5, NEK3, MTG1, RANGRF, MRPL39, DDX23, MSH2, DDX19B, AGK, GLB1L2, MRM1, GNL2, TUBG1, MLH3, HDHD3, ITPA, TBCE,
SMARCA4, GOSR1, PRPF40A, WSB2, NHP2, NOP2, RPAIN, BAX, CACYBP, CCNF, MCMBP, CUL5, INTS12, CHI3L1, REXO5, ILF2, ODR4, ZNHIT3, PPM1G, ILKAP, NEMP1, PRKX, POM121C, VDAC1, HMBS,
CHST10, UTP11, FBXW2, PDS5A, MIS18BP1, RBMX2, CDC123, TMEM33, EIF4E, CASP6, RBM38, LRFN4, UBE2V2, POU2AF1, ECPAS, FASTKD2, XKR8, KDM5D, BMAL2, RPUSD2, EPCAM, KBTBD4, SLC43A3, COL3A1, PRPF31,
POLR2H, WDR4, SPARCL1, TRIM39-RPP21, CYTIP, DHRS7B, RBM48, RUFY1, NRBP1, SNRNP35, HCLS1, MGST2, EEF1E1, CCDC86, KIF20B, GPATCH2, LSM12, SUB1, PALB2, GNPDA1, POLDIP2, ZNF428, KAT7, METTL4, MDFI
